Organism: Homo sapiens
Source: Harmonizome dataset CM4AI KOLF21J CRISPRi Gene Perturbation Atlas
Set type: gene perturbation
Association: gene-gene perturbation associations by differential expression of gene A following perturbation of gene B
Measurement: gene expression by RNA-seq

Increased expression (248):
NPAS4, VTN, IRAG2, TRIM7, LMNTD1, LRTM3, ATP10B, NTN5, SLC39A4, CRYBA1, CAMK2B, TM4SF1, CACNA2D4, MYBPC1, PARP10, PCDHB10, ANKRD42-DT, H4C11, GRHL3, CARD18, TTC24, PLA2G4B, H1-8, CSNK2A2IP, VCX,
OR1A1, CELA3A, CYP2E1, TM4SF20, NAPSA, FOXA1, CELF3, FGF21, SLC26A7, OR52H1, MAP3K7CL, MS4A4E, TREM1, NPAP1, PDE6A, PEAR1, GMFG, DPPA3, SPINK14, NAA11, B3GNT8, TAS2R13, TRPC5OS, BMP3, AIPL1,
FSCN2, NLRP10, MGARP, GJB3, AADACL3, TAL2, MYOM3, REN, PTGER2, TRIM77, C3orf22, PTGER4, CHRNB2, SELPLG, ATP4B, ST6GALNAC1, SOHLH1, GPR35, TMPRSS5, PIRT, HTR3C, MS4A3, RNF186, FAM107A, DLK2,
CCDC198, TRARG1, OR1R1, SPEGNB, THSD8, SMIM31, MUCL3, H2AC1, CCNP, CFAP97D1, VXN, CABCOCO1, FOXD4L1, ZAR1L, LRRC71, TMEM235, THPO, CLDN2, CCIN, ZNF436, IL36B, LOC390937, P2RY2, SLCO1B3, CD274,
ADGRG1, MYH13, LRRC70, TIMD4, BARX2, GLIPR1L2, S100B, EXOC3L4, RASAL3, SEMA3G, SLC9A3, HSPB6, CD5, ACSM5, GAGE10, EFCAB9, HSD17B13, CXCR6, PTGIR, CYSLTR1, LCN9, GOLGA6B, ADAM8, KRTAP5-10, FNDC8,
OR13A1, TCF21, CEACAM16, CMTM5, PLA2G4D, OR3A1, PHOSPHO1, HS3ST6, NGB, COX6A2, TEX19, KISS1, NCR3, SLC25A34, GFY, KCNA4, LAMB3, SYT5, TMEM255A, NPM2, GJC2, NOBOX, PTHLH, CER1, CATIP,
FBXO47, ZNF843, CWH43, SVOP, EPHA10, ABCB1, C17orf107, SLC36A3, ECM1, ITIH6, LRRC38, CLCNKB, FCAR, TMEM156, SHISA3, TNMD, GGN, RBP4, EBI3, RNASE9, SGCG, TECTB, NR4A3, KIAA1755, OR56A5,
PRR22, CIB3, PLGLB2, CARD9, OR2H2, TMEM150B, MYH2, KBTBD2, ST3GAL5, ZFAND3, SEZ6L, CAPS, LHX6, KIAA1143, ANAPC1, HLA-DOB, LHX1, SUSD2, PHF20L1, FOXI3, SPRED2, VWC2, SLC7A11, DAZAP1, TIMP1,
ZNF385A, VPS45, SLC7A5, XRCC2, AGPS, ADAMTS1, EHD2, PSD4, ASGR1, GOLM1, FAM53B, ZNF285, SP140, HPD, RNASEL, HSPB2, CFAP20, SOX11, CIROZ, PXT1, SLC5A2, PYROXD2, EFCAB7, FMR1, ZNF438,
SLC17A9, NAA16, B4GAT1-DT, ST6GAL1, NOC2L, ZNF383, CCDC50, CENPB, IFT88, CMTR1, DHDH, ZSCAN29, SRD5A1, FANCF, GAS1, WDR73, POLB, TCOF1, AP3D1, ERICH1, CLOCK, TRAIP, MAN1A1

Decreased expression (122):
FBLN7, CDH12, HAS2, KLK1, ATOH7, TMC8, ZNF879, ETV7, TLDC2, TPH1, RUMY1, ZNF485, DEF6, TRIM72, LPO, ADAM21, DNAJB7, CXCL1, LINGO3, HPSE, ARMC12, SAXO5, C7orf57, C1QL2, ULBP3,
MAPKAP1, COL6A3, EFHB, TSSK6, NIPSNAP3B, KHNYN, FOXA2, NOXO1, KCNH3, PIK3C2G, CDHR4, NUTM1, ENTPD3, CD52, TTC29, BMX, ITGB3, UFSP1, PPP1R14C, POGK, KRT8, CRY1, RBPJ, GPM6A, ASCC1,
NFKB2, PSMD11, CTSH, EEF1A1, GNG10, VPS54, LONRF2, IFI35, TRIM69, CDNF, SFN, SEPTIN4, LAT, RHOV, CASP10, CSRNP1, FSD2, KCNE5, SLC39A1, DCTN3, COMMD5, WDR72, GAL3ST4, INTS1, WDR74,
CHIC2, SIAE, GNB2, DGKK, SND1, ECE2, RAB11B, SCYL3, SPDYE10, CLEC2L, KDM4D, PGRMC2, ERLIN1, PIK3CB, SNX1, FKBP15, DDAH1, MARCKSL1, RDH14, LMNA, LARGE2, MPLKIP, NUP188, CPNE7, AKR1A1,
ISCU, PHKG1, IBA57, AIMP2, PRPF18, SLC6A11, GPAA1, STX2, DKC1, NFXL1, BRCC3, CFAP58, STEAP1B, RRP12, RPS27L, WDR70, ADAMTSL1, CABP1, ANGPTL2, PI4KB, CDKL3, C1orf52

Gene set: REP15
RAB15 effector protein (NCBI Entrez Gene Database, 387849)
